LJP009 A549 24H-dasatinib-1.11
Homo sapiens, Enrichr library LINCS L1000 Chem Pert

Set type: genes differentially expressed after treatment with a drug or compound
Resource: https://clue.io/

Up-regulated or higher (17):
AHR, AQP1, BCL6, CD55, DEPTOR, FZD7, IGFBP4, LGR4, MYH11, NR4A2, OBSL1, PBX1, PIK3C2B, PLAAT3, PTGS2, RNASE4, TOX3

Down-regulated or lower (11):
CD9 CCL2 SERPINE1 ACTN1 CXCL8 TPM1 GBP1 GLIPR1 FEZ2 ANXA3 PEA15
